Organism: Homo sapiens
Source: Enrichr library LINCS L1000 Chem Pert
Set type: genes differentially expressed after treatment with a drug or compound
Resource: https://clue.io/

Up-regulated or higher (56):
- ABCA1 (ATP binding cassette subfamily A member 1)
- ABCB4 (ATP binding cassette subfamily B member 4)
- ACOX3 (acyl-CoA oxidase 3, pristanoyl)
- ADCYAP1 (adenylate cyclase activating polypeptide 1)
- ALOX5AP (arachidonate 5-lipoxygenase activating protein)
- AMZ2 (archaelysin family metallopeptidase 2)
- ANKRD12 (ankyrin repeat domain 12)
- APBB2 (amyloid beta precursor protein binding family B member 2)
- APEH (acylaminoacyl-peptide hydrolase)
- APOB (apolipoprotein B)
- ASIC2 (acid sensing ion channel subunit 2)
- B9D2 (B9 domain containing 2)
- BABAM2 (BRISC and BRCA1 A complex member 2)
- BNC2 (basonuclin zinc finger protein 2)
- BTN3A2 (butyrophilin subfamily 3 member A2)
- CANT1 (calcium activated nucleotidase 1)
- CASP10 (caspase 10)
- CCNA2 (cyclin A2)
- CD81 (CD81 molecule)
- CDH15 (cadherin 15)
- CDHR1 (cadherin related family member 1)
- CDKN2D (cyclin dependent kinase inhibitor 2D)
- CFH (complement factor H)
- CGGBP1 (CGG triplet repeat binding protein 1)
- CHKB (choline kinase beta)
- CLN3 (CLN3 lysosomal/endosomal transmembrane protein, battenin)
- CYBB (cytochrome b-245 beta chain)
- DDX4 (DEAD-box helicase 4)
- DPM2 (dolichyl-phosphate mannosyltransferase subunit 2, regulatory)
- EP300 (EP300 lysine acetyltransferase)
- ERGIC3 (ERGIC and golgi 3)
- ERLIN1 (ER lipid raft associated 1)
- FBP2 (fructose-bisphosphatase 2)
- FOXF1 (forkhead box F1)
- FOXG1 (forkhead box G1)
- FRS2 (fibroblast growth factor receptor substrate 2)
- FZD8 (frizzled class receptor 8)
- GTF2E2 (general transcription factor IIE subunit 2)
- HDAC6 (histone deacetylase 6)
- HEG1 (heart development protein with EGF like domains 1)
- IQGAP1 (IQ motif containing GTPase activating protein 1)
- JPT2 (Jupiter microtubule associated homolog 2)
- KCNK1 (potassium two pore domain channel subfamily K member 1)
- MFSD1 (major facilitator superfamily domain containing 1)
- MYLK (myosin light chain kinase)
- NPRL2 (NPR2 like, GATOR1 complex subunit)
- PKIG (cAMP-dependent protein kinase inhibitor gamma)
- PPIL2 (peptidylprolyl isomerase like 2)
- SASH3 (SAM and SH3 domain containing 3)
- SKIC2 (SKI2 subunit of superkiller complex)
- SYNGR3 (synaptogyrin 3)
- TP53 (tumor protein p53)
- ZW10 (zw10 kinetochore protein)
- ZWINT (ZW10 interacting kinetochore protein)
- ZXDB (zinc finger X-linked duplicated B)
- ZXDC (ZXD family zinc finger C)

Down-regulated or lower (71):
- C7 (complement C7)
- ALOX12 (arachidonate 12-lipoxygenase, 12S type)
- H2AC6 (H2A clustered histone 6)
- ADAM5 (ADAM metallopeptidase domain 5 (pseudogene))
- GABRG2 (gamma-aminobutyric acid type A receptor subunit gamma2)
- ALAD (aminolevulinate dehydratase)
- H2AC4 (H2A clustered histone 4)
- BCL6 (BCL6 transcription repressor)
- ZNF10 (zinc finger protein 10)
- ADGRE3 (adhesion G protein-coupled receptor E3)
- KIF14 (kinesin family member 14)
- TRAM2 (translocation associated membrane protein 2)
- AMBRA1 (autophagy and beclin 1 regulator 1)
- EIF4EBP1 (eukaryotic translation initiation factor 4E binding protein 1)
- TMEM230 (transmembrane protein 230)
- ASNS (asparagine synthetase (glutamine-hydrolyzing))
- ANKRD12 (ankyrin repeat domain 12)
- CNOT4 (CCR4-NOT transcription complex subunit 4)
- GDF2 (growth differentiation factor 2)
- COBLL1 (cordon-bleu WH2 repeat protein like 1)
- EFCAB14 (EF-hand calcium binding domain 14)
- NHLRC2 (NHL repeat containing 2)
- CDC16 (cell division cycle 16)
- DCAKD (dephospho-CoA kinase domain containing)
- HTR3A (5-hydroxytryptamine receptor 3A)
- ACTA1 (actin alpha 1, skeletal muscle)
- DSN1 (DSN1 component of MIS12 kinetochore complex)
- NRIP3 (nuclear receptor interacting protein 3)
- CHRNA4 (cholinergic receptor nicotinic alpha 4 subunit)
- GPX7 (glutathione peroxidase 7)
- HGF (hepatocyte growth factor)
- ASTN1 (astrotactin 1)
- ANKLE2 (ankyrin repeat and LEM domain containing 2)
- ARL1 (ARF like GTPase 1)
- RAB31 (RAB31, member RAS oncogene family)
- ANKHD1 (ankyrin repeat and KH domain containing 1)
- EED (embryonic ectoderm development)
- DKFZP434A062 (uncharacterized LOC26102)
- PTPRC (protein tyrosine phosphatase receptor type C)
- HLA-DRA (major histocompatibility complex, class II, DR alpha)
- ENPP1 (ectonucleotide pyrophosphatase/phosphodiesterase 1)
- ADGRA2 (adhesion G protein-coupled receptor A2)
- ABHD6 (abhydrolase domain containing 6, acylglycerol lipase)
- PAFAH1B3 (platelet activating factor acetylhydrolase 1b catalytic subunit 3)
- APMAP (adipocyte plasma membrane associated protein)
- COX5B (cytochrome c oxidase subunit 5B)
- CDC14B (cell division cycle 14B)
- WDR83OS (WD repeat domain 83 opposite strand)
- ATP6V1D (ATPase H+ transporting V1 subunit D)
- AMH (anti-Mullerian hormone)
- IKBKE (inhibitor of nuclear factor kappa B kinase subunit epsilon)
- SATB1 (SATB homeobox 1)
- ADCY1 (adenylate cyclase 1)
- FRS3 (fibroblast growth factor receptor substrate 3)
- GPR137 (G protein-coupled receptor 137)
- GNA11 (G protein subunit alpha 11)
- IL1B (interleukin 1 beta)
- GUCY1A2 (guanylate cyclase 1 soluble subunit alpha 2)
- ALOX12B (arachidonate 12-lipoxygenase, 12R type)
- EIF3H (eukaryotic translation initiation factor 3 subunit H)
- CACNG1 (calcium voltage-gated channel auxiliary subunit gamma 1)
- FOLH1 (folate hydrolase 1)
- ANO10 (anoctamin 10)
- AMD1 (adenosylmethionine decarboxylase 1)
- AGBL5 (AGBL carboxypeptidase 5)
- APOA1 (apolipoprotein A1)
- GAS7 (growth arrest specific 7)
- CFLAR (CASP8 and FADD like apoptosis regulator)
- TGFBR2 (transforming growth factor beta receptor 2)
- GRIA3 (glutamate ionotropic receptor AMPA type subunit 3)
- CCNK (cyclin K)

Gene list: CPC020 VCAP 24H-ethacrynic acid-10.0
